Organism: Homo sapiens
Source: Harmonizome dataset LINCS L1000 CMAP CRISPR Knockout Consensus Signatures
Set type: gene perturbation
Association: gene-gene associations by differential expression of gene A following perturbation of gene B
Measurement: gene expression by L1000 assay

Increased expression (249):
RPS4Y1, ACSL1, INHBA, WASHC4, GNAS, KDM5D, EIF1AY, CD81, ARG1, IFI6, DEGS1, MX1, ZIC1, LIMCH1, MBL2, DSP, DDX3Y, IKZF1, IRF7, OSBPL8, SCGB2A2, SFTPB, STK10, ISG15, KIF5B,
SRD5A1, FKBP11, ANKRD11, COCH, PLK2, MLPH, PLIN2, AUTS2, CLDN4, IFI27, TRIO, GNG12, PXDC1, LAMP5, HAL, PLA1A, SPON2, MAP7, CXCL14, DACH1, DCLK1, RRAGC, NEFH, BCHE, PENK,
FIS1, KRT14, CDH1, GAB2, ARAP2, STK26, ADGRF5, BRD4, NPY, CYFIP2, HSPB8, NEFM, BANP, CRISPLD2, RBPJ, MYH9, ATP8A1, TIMP3, COMP, F12, PRSS8, MET, RGS4, DDAH2, MFAP3L,
NAV2, RAPSN, CDKN1A, GDF15, PCOLCE, IFI44L, MAF, GPX1, PLAAT3, QPCT, ZFP36L1, ACOT9, LSM5, NDE1, CIT, LORICRIN, NFATC3, DUSP4, ELOVL5, AMDHD2, CLCN7, CAPN3, EVA1B, CD55, LUM,
XYLT1, GOLIM4, NINJ2, GSK3B, FKBP10, TYR, EGFL6, AZGP1, KRT10, IGF2R, REEP1, HSPA1A, LRRFIP1, ANKS1A, CLDN3, GSTA4, CPS1, PMEL, CPM, SFTPA2, KEAP1, NNMT, TENT4A, MYLIP, UGT2B4,
SECISBP2L, RND3, SH3BGRL3, UBR4, LDOC1, SCGB1D2, ZFHX4, LAMP1, VGLL4, COL2A1, DENND5A, KIF1A, TUBA4A, CYB5A, HSPA2, SLC12A7, DRAP1, KDM5A, SKIC2, CXCL8, SEPTIN9, EXOC3, REC8, EML3, DIPK1A,
SDS, HTATIP2, TUBB2B, ARAP1, CELF2, BAAT, ITIH3, TSC22D2, TPSAB1, CDO1, EYA1, TCL1A, LAMB1, PER1, ARHGAP29, LRRC17, KRT23, ITIH1, CSRP2, ABCA2, EFNB2, CD320, H1-0, SEMA5A, SERPING1,
TPD52L2, SIDT2, ETS2, PPP3CA, OPN3, GPX7, CST7, CTBP2, BRD2, IER5, CNPY3, CCDC85B, LEF1, DVL1, LYRM4, MXRA8, NSUN5, HMGCS1, HPN, DDX10, ATP5F1E, ATP1B3, LRFN4, CCND3, C2,
NELFE, GBA1LP, PAX5, TCF4, TJP2, SRPX, CHMP4A, CCND2, AGTR1, SFN, APCS, PACSIN2, LRRC15, KCTD7, MFAP2, SIRT3, IFIT1, TAC1, LRCH4, AQP9, CANT1, COL16A1, TSPAN9, SFTPC, CTSL,
GPM6B, PLS3, MORC2, HOXC10, SMAD7, FGFR1, MLLT11, ZGPAT, SC5D, LY6E, TUBA1A, CDK2AP1, SOX4, FARP1, CST6, USP47, XAF1, IGF1R, CCP110, HPX, C4BPA, GREM1, ZDHHC11, UBE2L6

Decreased expression (249):
XIC CASP10 LGALS13 RARRES1 FCGBP KRT13 CSTA CRYBG1 CA2 KYNU CLCA4 CTSS DMD MDFIC AKR1C3 PBX1 SERPINA1 SFRP1 ALDH1A1 DHRS2 ADAMDEC1 TNFAIP2 LYZ XPO7 DPYD
IL15 ADAM28 COL4A6 ID1 GABRP COL4A5 AKR1B10 TNFSF10 DUOX2 FERMT1 FABP7 SLC4A4 STEAP3 NAT1 GCNT3 NLRP2 CEACAM7 STC1 BLTP2 BHLHE41 PI3 AK4 DLG5 CXCL11 GLUL
PITX1 TFPI ATG5 CAV1 CPVL DHRS9 GMDS PLN IKBKE RGS13 ADORA2B MMP12 PTGS2 FGFR3 PDZK1IP1 ABLIM1 TSPAN7 TPBG SLC39A14 GUCY2C NLGN4X SPRR3 TFF1 PIP5K1B FGL2
SET EPAS1 GIMAP6 SRC NQO1 IL27RA ACTG2 MYBL1 S100A8 H1-10 CXCL9 ZFP36L2 FZD6 ABCG2 GTPBP8 GATD3 COQ8A C1R IFRD2 MYBPC1 PLCB1 CASP1 CSRP3 WNT5A FABP4
LGALS2 NHERF1 MS4A6A IL10RB CD1E EIF5A CLDN10 SLC5A6 CCL20 SLC16A1 TNFRSF17 CD200 CXCL10 COL15A1 MT1F PIGB CLIC2 CD40 ARL14 ALDH18A1 IL18 C3 FGFBP1 PEG3 NANOG
VILL ANXA2 COG7 DRC9 CD1D PRKAR2B EDN3 CA9 CFD PCTP CDCA4 CFI ANKRD10 SLC6A8 SLC22A4 IRAK3 PLPBP CCR2 MAGEA3 NCK1 MT1HL1 TOR1A PCNT XK TRAM1
GSTM3 GIMAP4 DENND1B NRCAM NCBP1 RBM38 DZIP1 IL32 LY75 LPAR6 NIBAN1 TOX E2F5 OLFM1 DNASE2 TNNT1 MUC16 LAPTM4B INPP4A PLAU CALB1 SULT1A1 ODAM SINHCAF GPRASP1
CEP55 TMEM164 ROBO1 CLEC10A TRIM16 ARHGEF3 SELENOP ALDH3A1 NAAA TNS3 SMAD4 SCG5 MMP7 ABCC3 AQP8 MB HNMT SUSD4 TOR3A SPC25 SLCO3A1 HHEX SRSF1 BIRC3 PTPRN2
NDFIP1 MBOAT2 CCNA2 TCEAL2 C1RL PTGER4 MYH2 TBC1D31 CADM1 MRPL19 KCNN4 HOXD11 CLINT1 CHGB CYB5R4 NPAS2 MYCN PARM1 TFEC SPR TLR1 TFF2 CNR1 ITSN1 RMND1
DONSON CD59 VWA5A CADPS2 TADA2A ACKR3 NPY1R MYO5C WFDC1 NDNF NEK4 MUC4 REG3A TNFAIP8 CD14 MUC5B MYL2 EFEMP1 ERP44 ME2 LY6D NR1H3 UBAC1 TRMT2B

Set: PSAT1
phosphoserine aminotransferase 1. This gene encodes a member of the class-V pyridoxal-phosphate-dependent aminotransferase family. The encoded protein is a phosphoserine aminotransferase and decreased expression may be associated with schizophrenia. Mutations in this gene are also associated with phosphoserine aminotransferase deficiency. Alternative splicing results in multiple transcript variants. Pseudogenes of this gene have been defined on chromosomes 1, 3, and 8. [provided by RefSeq, Jul 2013] (NCBI Entrez Gene Database, 29968)
Link: https://ncbi.nlm.nih.gov/gene/29968
